Set: CPC008 A375 6H-ncgc00182382-01-10.0
Species: Homo sapiens
Database: Enrichr library LINCS L1000 Chem Pert
Set type: genes differentially expressed after treatment with a drug or compound
Resource: https://clue.io/

Up-regulated or higher (78):
IDUA, HADHA, HSPH1, VIPAS39, MIA2, HDC, XK, CNPPD1, C6orf62, SASH3, DTL, B3GALT1, CREB1, CCL25, AASS, CCND2, TMEM258, ABCC6, ELAC2, ERG, PMM2, TG, ERGIC3, CDYL, CRBN,
ABCC3, ALDOB, CYP2E1, CD84, RNF34, CCR3, ITGB3, DICER1, SYNGR3, ATRX, AMZ2, CLN3, ERAP1, NPBWR2, VAMP2, AGRN, PHGDH, CEP68, ERLIN1, TJAP1, PTK2B, AZGP1P1, KRT31, ADRA1A, INVS,
CD8A, PSMA7, PAPPA2, CCDC25, GNL3L, ICMT, DCUN1D4, ANKRA2, EPS8, CD86, NR2F6, ENSA, ATXN7L1, CCKAR, CDHR1, UTP14A, CAPZA2, MELK, HSP90B1, CLU, ZNF586, DMAC2L, PMP22, IGHM, ITIH4,
ABCA1, AURKA, HLTF

Down-regulated or lower (31):
ADAMTS7 AOX1 ASCL1 ASPH ATG3 ATP2B1 C1QB CALU CCDC33 CCDC40 CNOT7 COPS7B COPS8 CTSE EN1 HLA-DMA HTT LDAH LILRB3 LINC01565 NALF2 NIPSNAP1 NR2E3 PLSCR2 PPIL2
PVR RRAGA SLC29A1 ZSCAN16 ZYX ZZEF1
